Organism: Homo sapiens
Source: Harmonizome dataset LINCS L1000 CMAP Signatures of Differentially Expressed Genes for Small Molecules
Set type: small molecule perturbation
Association: gene-small molecule associations by differential expression of gene following small molecule perturbation
Measurement: gene expression by L1000 assay

Increased expression (61):
1060P11.3, ABAT, ACSL1, AURKA, BGN, CCNA1, CD14, CD93, CGA, CHST15, COL10A1, COL1A1, COL2A1, COL9A3, CXCL2, CXCR4, DAPK1, DHRS2, DLK1, DNAJC6, F13A1, FGFR3, FLRT2, FN1, GADD45B,
GAL, GLIPR1, H1-2, H2AC6, H2BC12, H2BC12L, H2BC5, HBB, ICAM2, ID3, IFI30, KAZN, KIF20A, KLF10, KLHDC10, KRT17, KRT5, MIR22HG, MTSS1, NOTCH1, PECAM1, PHLDA1, PTGS2, QDPR, RANBP2,
RNASE1, SCG2, SERINC5, SERPINA5, SH3TC1, SIK1, STAB1, TAGLN, THBS1, VCAN, WIF1

Decreased expression (46):
- ADD3 (adducin 3)
- AKR1B10 (aldo-keto reductase family 1 member B10)
- ALDH3A1 (aldehyde dehydrogenase 3 family member A1)
- ANK3 (ankyrin 3)
- ANXA1 (annexin A1)
- ASPH (aspartate beta-hydroxylase)
- AZGP1 (alpha-2-glycoprotein 1, zinc-binding)
- C1RL (complement C1r subcomponent like)
- CCNE2 (cyclin E2)
- CDK1 (cyclin dependent kinase 1)
- CHI3L1 (chitinase 3 like 1)
- CST7 (cystatin F)
- CSTA (cystatin A)
- ETV1 (ETS variant transcription factor 1)
- FAM162A (family with sequence similarity 162 member A)
- GALNT6 (polypeptide N-acetylgalactosaminyltransferase 6)
- GBP2 (guanylate binding protein 2)
- GOLGA8A (golgin A8 family member A)
- GPD1L (glycerol-3-phosphate dehydrogenase 1 like)
- GPNMB (glycoprotein nmb)
- GREM1 (gremlin 1, DAN family BMP antagonist)
- GSPT2 (G1 to S phase transition 2)
- H4C3 (H4 clustered histone 3)
- HMGA2 (high mobility group AT-hook 2)
- HPGD (15-hydroxyprostaglandin dehydrogenase)
- HSPA2 (heat shock protein family A (Hsp70) member 2)
- IFRD2 (interferon related developmental regulator 2)
- LUM (lumican)
- MLPH (melanophilin)
- MMP1 (matrix metallopeptidase 1)
- NIBAN1 (niban apoptosis regulator 1)
- PLAT (plasminogen activator, tissue type)
- PRG2 (proteoglycan 2, pro eosinophil major basic protein)
- RAD51AP1 (RAD51 associated protein 1)
- S100A7 (S100 calcium binding protein A7)
- SCAND1 (SCAN domain containing 1)
- SLC12A2 (solute carrier family 12 member 2)
- SPON2 (spondin 2)
- SYNM (synemin)
- TCN1 (transcobalamin 1)
- TNIK (TRAF2 and NCK interacting kinase)
- TOP2A (DNA topoisomerase II alpha)
- TOPBP1 (DNA topoisomerase II binding protein 1)
- TST (thiosulfate sulfurtransferase)
- WEE1 (WEE1 G2 checkpoint kinase)
- WNT5A (Wnt family member 5A)

Gene set: BRD-K90382497_GW-843682X_PC3_24_h_10_um
